nicergoline-1374
Homo sapiens, Harmonizome dataset CMAP Signatures of Differentially Expressed Genes for Small Molecules

Set type: small molecule perturbation
Association: gene-small molecule associations by differential expression of gene following small molecule perturbation
Measurement: gene expression by microarray

Increased expression (100):
- AAAS (aladin WD repeat nucleoporin)
- ABCB6 (ATP binding cassette subfamily B member 6 (LAN blood group))
- ABCC6 (ATP binding cassette subfamily C member 6)
- AGPAT3 (1-acylglycerol-3-phosphate O-acyltransferase 3)
- AIP (AHR interacting HSP90 co-chaperone)
- ALAD (aminolevulinate dehydratase)
- APBA2 (amyloid beta precursor protein binding family A member 2)
- ATG13 (autophagy related 13)
- ATP6V0A2 (ATPase H+ transporting V0 subunit a2)
- ATP6V1C1 (ATPase H+ transporting V1 subunit C1)
- BAMBI (BMP and activin membrane bound inhibitor)
- BAZ2A (bromodomain adjacent to zinc finger domain 2A)
- BHLHE40 (basic helix-loop-helix family member e40)
- BRAF (B-Raf proto-oncogene, serine/threonine kinase)
- C2orf68 (chromosome 2 open reading frame 68)
- CBFA2T2 (CBFA2/RUNX1 partner transcriptional co-repressor 2)
- CD300A (CD300a molecule)
- CD70 (CD70 molecule)
- CDC42 (cell division cycle 42)
- CDK2 (cyclin dependent kinase 2)
- CLCN6 (Cl-/H+ antiporter 6)
- COIL (coilin)
- CREB3 (cAMP responsive element binding protein 3)
- CRY2 (cryptochrome circadian regulator 2)
- DAXX (death domain associated protein)
- DCAF1 (DDB1 and CUL4 associated factor 1)
- DDX28 (DEAD-box helicase 28)
- DLK2 (delta like non-canonical Notch ligand 2)
- DUS2 (dihydrouridine synthase 2)
- DYRK3 (dual specificity tyrosine phosphorylation regulated kinase 3)
- ENC1 (ectodermal-neural cortex 1)
- ENPP2 (ectonucleotide pyrophosphatase/phosphodiesterase 2)
- ERN2 (endoplasmic reticulum to nucleus signaling 2)
- FADS1 (fatty acid desaturase 1)
- FAM153A (family with sequence similarity 153 member A)
- FEM1B (fem-1 homolog B)
- FZD2 (frizzled class receptor 2)
- GOLGA2 (golgin A2)
- H4C11 (H4 clustered histone 11)
- IL6R (interleukin 6 receptor)
- LILRB3 (leukocyte immunoglobulin like receptor B3)
- LRRC14 (leucine rich repeat containing 14)
- LZTS1 (leucine zipper tumor suppressor 1)
- MACROH2A1 (macroH2A.1 histone)
- MAFF (MAF bZIP transcription factor F)
- MBD1 (methyl-CpG binding domain protein 1)
- MBTPS2 (membrane bound transcription factor peptidase, site 2)
- MECP2 (methyl-CpG binding protein 2)
- MED6 (mediator complex subunit 6)
- MRNIP (MRN complex interacting protein)
- MUC2 (mucin 2, oligomeric mucus/gel-forming)
- MZF1 (myeloid zinc finger 1)
- NAGLU (N-acetyl-alpha-glucosaminidase)
- NDST1 (N-deacetylase and N-sulfotransferase 1)
- NFX1 (nuclear transcription factor, X-box binding 1)
- OTULINL (OTU deubiquitinase with linear linkage specificity like)
- PAFAH1B3 (platelet activating factor acetylhydrolase 1b catalytic subunit 3)
- PAFAH2 (platelet activating factor acetylhydrolase 2)
- PCIF1 (phosphorylated CTD interacting factor 1)
- PCSK1N (proprotein convertase subtilisin/kexin type 1 inhibitor)
- PDE3B (phosphodiesterase 3B)
- PHLDA3 (pleckstrin homology like domain family A member 3)
- PIN1P1 (peptidylprolyl cis/trans isomerase, NIMA-interacting 1 pseudogene 1)
- PLEC (plectin)
- PPFIA1 (PPFI scaffold protein A1)
- PPP1R16B (protein phosphatase 1 regulatory subunit 16B)
- PPP1R7 (protein phosphatase 1 regulatory subunit 7)
- PRRC2C (proline rich coiled-coil 2C)
- PTCRA (pre T cell antigen receptor alpha)
- PTPRN2 (protein tyrosine phosphatase receptor type N2)
- QTRT1 (queuine tRNA-ribosyltransferase catalytic subunit 1)
- RASSF4 (Ras association domain family member 4)
- RHPN1-AS1 (RHPN1 antisense RNA 1)
- RIN3 (Ras and Rab interactor 3)
- SAG (S-antigen visual arrestin)
- SCYL3 (SCY1 like pseudokinase 3)
- SEC31B (SEC31 homolog B, COPII component)
- SEMA4F (ssemaphorin 4F)
- SFTPB (surfactant protein B)
- SLC12A4 (solute carrier family 12 member 4)
- SLC25A23 (solute carrier family 25 member 23)
- SLC25A28 (solute carrier family 25 member 28)
- SLC27A5 (solute carrier family 27 member 5)
- SLC52A2 (solute carrier family 52 member 2)
- SLC5A2 (solute carrier family 5 member 2)
- SLC5A5 (solute carrier family 5 member 5)
- TFEB (transcription factor EB)
- TM7SF2 (transmembrane 7 superfamily member 2)
- TNFAIP3 (TNF alpha induced protein 3)
- TRIM3 (tripartite motif containing 3)
- TRRAP (transformation/transcription domain associated protein)
- TSSC4 (tumor suppressing subtransferable candidate 4)
- WHR1 (winged helix repair factor 1)
- WNT6 (Wnt family member 6)
- WRAP73 (WD repeat containing, antisense to TP73)
- YIPF6 (Yip1 domain family member 6)
- YLPM1 (YLP motif containing 1)
- ZER1 (zyg-11 related cell cycle regulator)
- ZFHX2 (zinc finger homeobox 2)
- ZNF444 (zinc finger protein 444)

Decreased expression (100):
ACADM, ADRB2, ALPK1, AP1AR, APPL1, ARID5B, ARMCX5, ASAP1-IT1, ATAD2B, ATP8B1, BAHD1, BTNL3, C12orf43, C1orf216, C1orf54, CA7, CCDC15, CEND1, CEP170B, CHUK, CRYBB2P1, CRYL1, CYCS, DDX46, DEAF1,
DMXL1, DNAJC1, DYNC1LI1, DYSF, EDAR, FGF4, FMO4, FTH1P5, GLB1L2, GMCL1, GMEB1, GNG3, GRWD1, GSE1, GSTA4, GSTM2, GUSBP3, HDAC9, HERC1, HERC2, HIRA, INPPL1, IRF2BP1, KCNMB1, KCTD20,
KCTD3, LMBR1L, MAPK10, METRN, NDE1, NECAP1, NFE2, NRGN, OR7E156P, PAK1IP1, PCDHGB5, PEX7, PNOC, POLR1HASP, POP1, PPP6R3, PPRC1, PTER, RABL6, RBBP5, RBMS3, RFX7, RIN1, RPAP1, RPL23AP32,
RWDD3, SCAMP5, SIRT6, SLC25A24, SLN, SMURF2, SRBD1, TAC3, TAF1A, TMBIM4, TMEM165, TNKS2, TOPORS, TOR4A, TRAPPC11, TSC22D1, TTC13, UBFD1, WDR82, YJU2B, YY2, ZMYM3, ZNF273, ZNF33B, ZW10
